# CPC006 A549 24H-arp 101-10.0

Organism: Homo sapiens
Source: Enrichr library LINCS L1000 Chem Pert
Set type: genes differentially expressed after treatment with a drug or compound
Resource: https://clue.io/

Up-regulated or higher (67):
- CASP6 (caspase 6)
- CACNA1D (calcium voltage-gated channel subunit alpha1 D)
- TATDN2 (TatD DNase domain containing 2)
- CEP76 (centrosomal protein 76)
- KIF15 (kinesin family member 15)
- ATP2C1 (ATPase secretory pathway Ca2+ transporting 1)
- UTP14A (UTP14A small subunit processome component)
- AK2 (adenylate kinase 2)
- FBXL12 (F-box and leucine rich repeat protein 12)
- CARMIL1 (capping protein regulator and myosin 1 linker 1)
- DENND3 (DENN domain containing 3)
- MARS1 (methionyl-tRNA synthetase 1)
- AP2S1 (adaptor related protein complex 2 subunit sigma 1)
- NOTCH1 (notch receptor 1)
- GOLGB1 (golgin B1)
- ITGA4 (integrin subunit alpha 4)
- NARS1 (asparaginyl-tRNA synthetase 1)
- ABI3BP (ABI family member 3 binding protein)
- LOC145678
- GULP1 (GULP PTB domain containing engulfment adaptor 1)
- INHBE (inhibin subunit beta E)
- LAP3 (leucine aminopeptidase 3)
- APOC1 (apolipoprotein C1)
- GREM2 (gremlin 2, DAN family BMP antagonist)
- HNF4G (hepatocyte nuclear factor 4 gamma)
- DBH (dopamine beta-hydroxylase)
- ABI2 (abl interactor 2)
- XK (X-linked Kx blood group antigen, Kell and VPS13A binding protein)
- SLC5A6 (solute carrier family 5 member 6)
- C5 (complement C5)
- AMDHD2 (amidohydrolase domain containing 2)
- APEH (acylaminoacyl-peptide hydrolase)
- GLP2R (glucagon like peptide 2 receptor)
- ALPG (alkaline phosphatase, germ cell)
- GHR (growth hormone receptor)
- TCTN1 (tectonic family member 1)
- ATP2B1 (ATPase plasma membrane Ca2+ transporting 1)
- PTK2B (protein tyrosine kinase 2 beta)
- ATRX (ATRX chromatin remodeler)
- TPI1 (triosephosphate isomerase 1)
- DTL (denticleless E3 ubiquitin protein ligase adapter)
- IFT81 (intraflagellar transport 81)
- CD24 (CD24 molecule)
- COL1A1 (collagen type I alpha 1 chain)
- ZNF512B (zinc finger protein 512B)
- TRIM13 (tripartite motif containing 13)
- CYP3A43 (cytochrome P450 family 3 subfamily A member 43)
- ASMT (acetylserotonin O-methyltransferase)
- TGFB2 (transforming growth factor beta 2)
- CAPN10 (calpain 10)
- GRM8 (glutamate metabotropic receptor 8)
- NOS3 (nitric oxide synthase 3)
- CBFA2T2 (CBFA2/RUNX1 partner transcriptional co-repressor 2)
- CACNG5 (calcium voltage-gated channel auxiliary subunit gamma 5)
- ASAP3 (ArfGAP with SH3 domain, ankyrin repeat and PH domain 3)
- DNMT3L (DNA methyltransferase 3 like)
- CYP2R1 (cytochrome P450 family 2 subfamily R member 1)
- NPRL3 (NPR3 like, GATOR1 complex subunit)
- GUCY1B1 (guanylate cyclase 1 soluble subunit beta 1)
- ACAN (aggrecan)
- C2CD5 (C2 calcium dependent domain containing 5)
- ETV2 (ETS variant transcription factor 2)
- HEMK1 (HemK methyltransferase 1, mitochondrial release factors N(5)-glutamine)
- ERLIN1 (ER lipid raft associated 1)
- HSD17B11 (hydroxysteroid 17-beta dehydrogenase 11)
- DLGAP4 (DLG associated protein 4)
- SYK (spleen associated tyrosine kinase)

Down-regulated or lower (41):
ABCG1, ADCK2, ADCY2, ADRA1A, AGGF1, AHNAK, APOOL, ARL1, B3GALT1, BGN, BRF2, C14orf93, CCL5, CCP110, CHL1, CHST3, CNOT4, COPB2, DNAH3, DPP6, DTX2, EFHC1, FERMT2, FLAD1, FLJ42627,
GABRR2, GGTLC2, HAND2, IL16, IL1B, KYAT3, LINC01565, MAPK13, NALF2, PLEKHH3, POP4, RECK, TMCO1, TMEM109, TRAPPC14, ZDHHC6
